CPC017 A549 24H-l-733,060 hydrochloride-10.0
Homo sapiens, Enrichr library LINCS L1000 Chem Pert

Set type: genes differentially expressed after treatment with a drug or compound
Resource: https://clue.io/

Up-regulated or higher (34):
- DECR2 (2,4-dienoyl-CoA reductase 2)
- CLEC1B (C-type lectin domain family 1 member B)
- BCLAF1 (BCL2 associated transcription factor 1)
- GNB5 (G protein subunit beta 5)
- INPP5K (inositol polyphosphate-5-phosphatase K)
- IGHM (immunoglobulin heavy constant mu)
- AAGAB (alpha and gamma adaptin binding protein)
- ITGB5 (integrin subunit beta 5)
- HEXIM1 (HEXIM P-TEFb complex subunit 1)
- UBR7 (ubiquitin protein ligase E3 component n-recognin 7)
- CPNE3 (copine 3)
- NR0B1 (nuclear receptor subfamily 0 group B member 1)
- NAXD (NAD(P)HX dehydratase)
- KLHL26 (kelch like family member 26)
- GATA1 (GATA binding protein 1)
- NOTCH1 (notch receptor 1)
- FPGS (folylpolyglutamate synthase)
- HEATR1 (HEAT repeat containing 1)
- DTL (denticleless E3 ubiquitin protein ligase adapter)
- CAPRIN1 (cell cycle associated protein 1)
- NR0B2 (nuclear receptor subfamily 0 group B member 2)
- CASP6 (caspase 6)
- ALDOA (aldolase, fructose-bisphosphate A)
- AMZ2 (archaelysin family metallopeptidase 2)
- GLO1 (glyoxalase I)
- SOS2 (SOS Ras/Rho guanine nucleotide exchange factor 2)
- BTF3P11 (basic transcription factor 3 pseudogene 11)
- CTRB2 (chymotrypsinogen B2)
- ALG8 (ALG8 alpha-1,3-glucosyltransferase)
- PPP1CA (protein phosphatase 1 catalytic subunit alpha)
- TJAP1 (tight junction associated protein 1)
- L1CAM (L1 cell adhesion molecule)
- KLF3-AS1 (KLF3 antisense RNA 1)
- NPRL3 (NPR3 like, GATOR1 complex subunit)

Down-regulated or lower (49):
APBA1 ARHGAP28 ARIH1 ATP6V0E1 ATXN2L BMP10 C1orf35 C6orf62 CACNA1I CCNB1 CCR1 CHAC1 CLDN15 CLN3 CORO1A CPN2 CREB1 CYLD DMWD DNASE1L1 EFCAB11 EIF1AX EPAS1 EPOR EPS8
FFAR2 GFAP GPRASP3 HBB IGFBP1 IL21R ITCH ITGB3 KIR3DL1 NPBWR2 NR2F6 NTRK2 PDGFA PLEKHH3 PMP22 PMPCA PNLIPRP2 RAC2 RARB RRN3 ST3GAL6 TMEM230 VCAN ZNF586
